BRD-K79090631_CGP-60474_LNCAP_3_h_0.04_um
Homo sapiens, Harmonizome dataset LINCS L1000 CMAP Signatures of Differentially Expressed Genes for Small Molecules

Set type: small molecule perturbation
Association: gene-small molecule associations by differential expression of gene following small molecule perturbation
Measurement: gene expression by L1000 assay

Increased expression (44):
- VCAN (versican)
- UCHL1 (ubiquitin C-terminal hydrolase L1)
- LTA4H (leukotriene A4 hydrolase)
- DPYD (dihydropyrimidine dehydrogenase)
- IFITM3 (interferon induced transmembrane protein 3)
- COCH (cochlin)
- FABP4 (fatty acid binding protein 4)
- NKTR (natural killer cell triggering receptor)
- ALCAM (activated leukocyte cell adhesion molecule)
- CFB (complement factor B)
- 1060P11.3
- LRBA (LPS responsive beige-like anchor protein)
- EIF5A (eukaryotic translation initiation factor 5A)
- PLBD1 (phospholipase B domain containing 1)
- TSPAN31 (tetraspanin 31)
- SERPINB6 (serpin family B member 6)
- TM4SF1 (transmembrane 4 L six family member 1)
- KYNU (kynureninase)
- NID2 (nidogen 2)
- ANXA5 (annexin A5)
- PRKACB (protein kinase cAMP-activated catalytic subunit beta)
- PAPSS2 (3'-phosphoadenosine 5'-phosphosulfate synthase 2)
- NOL3 (nucleolar protein 3)
- PXDN (peroxidasin)
- BST2 (bone marrow stromal cell antigen 2)
- PRKAR2B (protein kinase cAMP-dependent type II regulatory subunit beta)
- NMU (neuromedin U)
- IFITM2 (interferon induced transmembrane protein 2)
- HOXC10 (homeobox C10)
- NTS (neurotensin)
- PIP (prolactin induced protein)
- RAB31 (RAB31, member RAS oncogene family)
- CPVL (carboxypeptidase vitellogenic like)
- MAGEA3 (MAGE family member A3)
- G0S2 (G0/G1 switch 2)
- CILP (cartilage intermediate layer protein)
- PLAT (plasminogen activator, tissue type)
- TMEM45A (transmembrane protein 45A)
- CTTN (cortactin)
- SERPINE2 (serpin family E member 2)
- PLPP2 (phospholipid phosphatase 2)
- RHOQ (ras homolog family member Q)
- AQP9 (aquaporin 9)
- MAGEA6 (MAGE family member A6)

Decreased expression (93):
ID1, NET1, DDIT4, PLPP3, KAZN, S100P, LOC100505650, HERPUD1, PER2, AQP3, NRCAM, TICAM1, PROM1, HIC2, IER5, MYC, JMJD6, CRKL, PRDM2, BTG1, IRS2, SNAI2, FZD5, CITED2, DNAJB1,
NFKBIA, ZFP36L1, CEBPB, MSX1, PTGER4, ATF3, ACKR3, SLC30A1, PLAGL2, EIF5, TOB1, GLDC, CXCL14, HILPDA, INAVA, SERTAD3, NXT1, CDC25A, MED17, TBX3, TIPARP, GATA2, MAT2A, NOP16, POLR1C,
PLK1, CDC42EP4, ZCCHC8, GPNMB, TIMM22, IFRD1, FCGBP, NOP56, DCK, CDKN2AIP, NEDD9, CCNE2, SLC20A1, BMP2, BAMBI, TFF3, RBM15, BTG2, RNF19B, XBP1, NFIL3, ADM, TCIM, AURKA, MAFF,
SIK1, GADD45A, AMD1, BAG5, JUN, CDKN1B, SCGB2A1, MCL1, KLF4, VEGFA, TMEM70, ZFP36L2, WEE1, BHLHE40, ETS2, TUBA4A, JUNB, RNF138
